Cytokine: IL21
Organism: Homo sapiens
Source: CytoSig, expression response to cytokine treatment

Most responsive genes, best first:
1. Up: SOCS3, PIM2, FLOT1, JUNB, GBP2, PIM1, PLSCR1, VWA5A, CEBPD, STAT1, STOM, MCL1, TPST2, KDSR, MVP, SERPINB1, IRF7, TRAFD1, DPP4, R3HDM4, PTPN1, NARF, TPM4, RAB29, TRIB2, CMAHP, TNIP2, THEMIS2, PFKFB3, XBP1, NOTCH1, PRDM1, TANK, DUSP5, ZNF267, FOXO1, PDE4D, IFITM3, CIC, ARID5B, KLF10, HK1, CSTF2T, JUN, CIB1, DLGAP5, TBC1D15, FAM89B, AHR, IRF1, YBX3, CNP, PRKX, TOX, TNFRSF12A, KCTD17, CANT1, PUS3, CHST11, PAFAH1B3, HIVEP2, C12orf4, RAB27A, THOC6, ZNF787, CKS1B, MT1F, ITGAE, GALK1, CDKN1A, PSMB8, SAT1, HIVEP1, GABPB1, TAF4B, VPS54, WDR59, MOB1A, CHSY1, MIIP, B9D2, ARHGEF6, ATP6V0B, TIMP1, KBTBD4, AQP3, GRK6, ZNF395, EMC6, CD320, MED16, PSMB10, DDAH2, HDAC4, RAD51AP1, GSTM1, CTSD, IFNGR1, PLIN3, SLC25A15, DERL1, DYRK4, ZWILCH, HNRNPF, PDGFRB, YIPF1, RAC2, PSEN2, RASA3, PAIP1, RAB11FIP5, SEC61G, TXLNA, RYBP, CAPNS1, SPCS3, RPS17, C1RL, GLA, KDELR2, TMEM123, TTC1, MT1X, ERO1A, ZNHIT1, S100A10, NDUFC1, BIRC2, PRPS1, LINS1, STK3, ELOVL5, NDUFA7, GAS6, RRAS, SLC25A12, AURKAIP1, ARSB, ACAA2, C11orf24, TMEM258, RGS19, RAPGEF6, EIF1B, RBCK1, PGK1, PRR14, PRDX4, RPL26L1, NDUFA1, TUBB6, CCT7, MAPK1IP1L, ADAM19, TRPC4AP, RELA, DNM2, TARBP2, NDUFV2, RABAC1, WDYHV1, NET1, PGS1, FYCO1, MAGEF1, AP2S1, HCFC1R1, SNRPB, LSM2, METTL18, ACP2, UGP2, GNE, RTN4, SUMO1, NAMPT, CKS2, TAPBPL, BAK1, CCT5, RNF138, DERA, GDI2, RB1CC1, ASCC1, COX7A2, TXNDC15, PTS, AKT2, EMC2, MBOAT7, TMED1, SUSD6, MFHAS1, TBC1D31, COA4, POLR2I, SNRNP27, MCMBP, AP5S1, TRIP10, CLASRP, C1QBP, SPATS2L, PSMC3, LPCAT3, ENO1, PRDX2, RALB, SYTL2, MAP3K5, COX5B, LRP10, RPS6KA4, MSL3, THAP11, MANF, DCTN3, DDIT4, TAF1B, MRPL20, TM9SF2, NDUFB11, SELPLG, ARF6, COQ3, PRR11, SMUG1, IL6ST, TMEM50A, RPS6KB1, TMEM208, CSNK1D, WWC3, PRDX3, MT2A, FARSA, MRPL28, HIGD1A, CAPZA2, DSTN, MRPL41, HAT1, RBX1, FKBP1B
2. Down: TNFAIP3, TXNIP, SH2B3, RGS10, NAB2, ARL4D, ATP10D, BCAT1, ANP32B, LBH, REL, STK10, ITPKB, RASSF2, DGKD, ZNF74, RAB8B, FAM118A, ANXA5, SP4, PLCG1, NR3C1, DDIT3, ZNF589, NPTX1, DNMT3A, SERTAD2, SERPINI1, FOXN3, TCF7, HSPB1, PSAT1, RAB30, CXCR4, DUSP10, COQ2, VAV2, VWA8, GNAZ, HERC1, CDC16, INPP5F, MICAL1, TRAF4, CREB3L2, TNIP1, LRRFIP1, RXRA, ATOX1, ABHD6, RCAN3, GALNT11, PER2, NMT2, CDC14A, TGFBR1, CD82, FAM53B, SLC9A1, MBTD1, AHNAK, CDKN2C, KDM3A, MTMR4, ZSCAN2, UBTF, CARD8, ZC3H7A, ASF1A, MYH10, PSME4, SLC35F2, ALCAM, SSH1, THBS1, IQCB1, BIN1, TNFRSF10B, LDLRAP1, ATP11B, FOXO3, SMNDC1, AKAP11, FNBP1, CLOCK, ANGEL1, GGA2, SMIM14, PLEC, BCAR3, KLF12, PLXNC1, CLIC4, CDKL1, IKZF2, YPEL1, BTN2A2, MAP3K1, ASAP1, FAF1, WDR48, KDM7A, RGS2, ATXN10, ZFP36L1, VASH1, SMURF2, SPTAN1, NFKB1, ENO2, YAF2, SRM, REEP5, TRIM32, CETN3, EGR1, DAG1, CHD3, RBPJ, TOB1, FSCN1, ZFC3H1, METTL7A, RMI1, NAGK, CUL4A, ATXN2, PHF20, MAZ, CAPN7, CDK5R1, BRD3, NFAT5, CDKN1B, POLH, TRIM33, PAK2, CCDC93, ZC2HC1A, HDAC11, TMX1, SRRM1, FAM120A, QPRT, PDZD8, XPA, NCOA6, DHCR24, SFXN3, ANKRD36B, RFXAP, ADARB1, COLGALT1, EDEM1, AKAP12, PDSS1, NSMAF, POLRMT, E2F3, JARID2, TARDBP, TRMT13, INTS7, SEC61A2, EPS15L1, CNPY3, MAN2B1, ORC5, CBL, GPX3, ZNF248, HELZ, RAP2B, PARP8, TMEM53, YES1, PEAK1, ATP8A1, TMEM39B, SKP2, RNMT, PDLIM7, NAGLU, PELP1, ADK, ATP6V1A, MPP6, LAPTM4B, CREBBP, CD99, SEMA4C, EPB41, NUP153, CD59, UGDH, CD44, PLCD1, UBL3, LRRC8D, TTC27, SDC4, ATP1B3, ZMYND8, TFB1M, ANKH, TRAK1, ORAI2, FBXO41, INPP4A, SCRN3, TTLL1, MYCBP2, DDX17, GID4, LUC7L, ZNF33B, SETD6, PPP1R12B, ARID1A, SLC38A1, EIF4EBP1, DNMT1, ABAT, B4GALT2, GINS2, TMEM186, GSK3B, FAM102A, ALAS1, KANSL1L, AKT3, CRIP2, PRPF8, DAP, CEP350, PLEKHA2, NUDT15, MKNK2, SMARCC2, APEX1, ENO3, FLCN, ZNF217, CRLF1, PARP6, MRPS2, EHD4, DOCK5, FECH, AVPI1, TOPORS, ATP2A1, LSS, MAP3K7CL, SETD2